Set: GSE179002_4_v_8_caprin1_mouse
Species: Mus musculus (genes given as human orthologs)
Database: Harmonizome dataset RummaGEO Gene Perturbation Signatures
Description: rna seq wt 2h rep embryonic stem cells (escs) alpha amanitin time escs vs rna seq caprin1 ko clone 8h rep 1 embryonic stem cells (escs) alpha amanitin time caprin escs (RummaGEO, )
Study: GSE179002
Link: https://rummageo.com/term-search?q=GSE179002
Set type: gene perturbation
Association: gene-gene perturbation associations by differential expression of genes across RNA-seq samples from NCBI GEO
Measurement: gene expression by RNA-seq

Decreased expression (123):
ADNP2, AGAP1, ALPL, ANKRD6, ANP32A, ARID2, ARID3B, ARID5A, ARVCF, ASIC2, ASXL1, ATF3, BTBD2, CARM1, CD83, CDCA7, CDK5RAP2, CHD7, CNOT10, CSRNP1, CTC1, CTR9, CXorf58, DACT1, DIXDC1,
DMRT1, DNM1, DNMT3A, DTNB, DYRK1B, EFNB3, EGR3, EGR4, EPB41, ETNK2, FAM13A, FAM162A, FCHO1, FIGNL2, FOSB, FOXJ3, FOXP4, GATAD2B, GINS1, GOT1L1, GPRASP1, GYS1, H1-10, HDAC6, HIF1AN,
HMGXB4, HNRNPL, HOXB3, IFT74, IGF2, INTS7, IRX6, JARID2, JUNB, KDM6B, KIF15, KLF11, KLHL24, MACROH2A2, MAFB, MAP3K9, MDK, METRN, MIDEAS, MPND, MPP2, MPPED2, NACA, NASP, NCAPH,
NCKAP1, NOP53, NT5DC2, NXPH1, OGA, PALM, PBX2, PCBP1, PCBP3, PCLAF, POLA1, POLR1C, POU2F1, PTPRU, QRICH1, RAB11B, RARB, RESF1, RFC3, RNPS1, ROBO1, RPA1, SDK2, SEMA4D, SEMA6C,
SF1, SFRP1, SIK1, SLC30A1, STAG3, STRA8, SYT3, TAF6, TAP1, TCF3, TEC, TFAP2C, TNNI2, TPMT, TRIM37, USP11, USP22, WEE1, WIZ, ZBTB2, ZFP36L1, ZMYM3, ZNF821
